Gene list: DT-061_SW 1271
Species: Homo sapiens
Database: Harmonizome dataset Tahoe Therapeutics Tahoe 100M Perturbation Atlas
Description: DT-061 perturbation in SW 1271 cell line (Tahoe Therapeutics)
Set type: drug perturbation
Association: gene-drug perturbation associations by differential expression of gene following drug perturbation
Measurement: gene expression by RNA-seq

Increased expression (100):
FNDC3B, ITGA2, SVIL, AKAP12, SMAD3, GAPDH, CD44, ZSWIM6, SH3KBP1, JMJD1C, NCEH1, ELL2, IRAK2, PTK2, HIVEP2, ABTB2, DSCAM, FNIP1, MACF1, NFE2L2, RNF145, ERRFI1, RUNX1, BRD2, DOCK4,
MKLN1, HERC4, ANO6, YAP1, KMT2E, ENO1, RPL4, PPP1R15A, KTN1, DTNA, RSRC2, STAT3, DIAPH1, DENND4A, EIF5, APLP2, SMURF2, EEF1A1, E2F7, PDE8A, RIGI, ARIH1, PNISR, ASAP2, HSP90AB1,
ARHGAP26, H3-3B, TXNRD1, ANXA1, STK24, FMNL2, SDC4, AFF1, RPL3, N4BP2L2, PAWR, PEAK1, LOC102724023, PDE4D, NPAS2, KCNMA1, CDK6, RTN4, ADNP, OXSR1, SYNGAP1, POLR2A, ASPH, ATP2B1, JARID2,
ASAP1, RAB10, TEAD1, AHCTF1, TSC22D2, ERBIN, CLIP1, CRIM1, UACA, CHD1, PRKCA, RPL27A, SP100, SAMD4A, OSBPL8, OGA, HPCAL1, ANKHD1, FGFR1OP2, BAIAP2L1, ASCC3, WAC, SPATS2L, ETS1, WSB1

Decreased expression (100):
- IGFBP3 (insulin like growth factor binding protein 3)
- TMSB10 (thymosin beta 10)
- LDHA (lactate dehydrogenase A)
- DNER (delta/notch like EGF repeat containing)
- TOP2A (DNA topoisomerase II alpha)
- PLOD2 (procollagen-lysine,2-oxoglutarate 5-dioxygenase 2)
- HSPA5 (heat shock protein family A (Hsp70) member 5)
- LOC112694756 (uncharaterized LOC112694756)
- APOLD1 (apolipoprotein L domain containing 1)
- IGF2 (insulin like growth factor 2)
- NDRG1 (N-myc downstream regulated 1)
- PCNX4 (pecanex 4)
- IARS1 (isoleucyl-tRNA synthetase 1)
- MON2 (MON2 regulator of endosome-to-Golgi trafficking)
- NCOR1 (nuclear receptor corepressor 1)
- UBB (ubiquitin B)
- AFDN (afadin, adherens junction formation factor)
- EGR1 (early growth response 1)
- NUFIP2 (nuclear FMR1 interacting protein 2)
- PICALM (phosphatidylinositol binding clathrin assembly protein)
- PHF3 (PHD finger protein 3)
- CENPF (centromere protein F)
- FMN1 (formin 1)
- SMURF1 (SMAD specific E3 ubiquitin protein ligase 1)
- POTEF (POTE ankyrin domain family member F)
- GPC6 (glypican 6)
- VCL (vinculin)
- RPL35A (ribosomal protein L35a)
- SMC4 (structural maintenance of chromosomes 4)
- UBE2E2 (ubiquitin conjugating enzyme E2 E2)
- ZBTB20 (zinc finger and BTB domain containing 20)
- MTHFD1L (methylenetetrahydrofolate dehydrogenase (NADP+ dependent) 1 like)
- TCF25 (TCF25 ribosome quality control complex subunit)
- TPM4 (tropomyosin 4)
- DEK (DEK proto-oncogene)
- PRR16 (proline rich 16)
- AKT3 (AKT serine/threonine kinase 3)
- DENND1A (DENN domain containing 1A)
- SGO2 (shugoshin 2)
- GNAS (GNAS complex locus)
- ATM (ATM serine/threonine kinase)
- CDH4 (cadherin 4)
- TBC1D5 (TBC1 domain family member 5)
- NPC1 (NPC intracellular cholesterol transporter 1)
- THBS1 (thrombospondin 1)
- GNA12 (G protein subunit alpha 12)
- ATF7IP (activating transcription factor 7 interacting protein)
- ZC3HAV1 (zinc finger CCCH-type containing, antiviral 1)
- BCKDHB (branched chain keto acid dehydrogenase E1 subunit beta)
- TPT1 (tumor protein, translationally-controlled 1)
- FLNA (filamin A)
- SLC35F3 (solute carrier family 35 member F3)
- SPDYA (speedy/RINGO cell cycle regulator family member A)
- YWHAB (tyrosine 3-monooxygenase/tryptophan 5-monooxygenase activation protein beta)
- KPNB1 (karyopherin subunit beta 1)
- RBM39 (RNA binding motif protein 39)
- AURKA (aurora kinase A)
- SCLT1 (sodium channel and clathrin linker 1)
- NKTR (natural killer cell triggering receptor)
- TAS2R14 (taste 2 receptor member 14)
- CAVIN1 (caveolae associated protein 1)
- PPM1B (protein phosphatase, Mg2+/Mn2+ dependent 1B)
- EIF5B (eukaryotic translation initiation factor 5B)
- RPS15 (ribosomal protein S15)
- MARCKS (myristoylated alanine rich protein kinase C substrate)
- LMAN1 (lectin, mannose binding 1)
- RSRC1 (arginine and serine rich coiled-coil 1)
- RPS27A (ribosomal protein S27a)
- OLA1 (Obg like ATPase 1)
- MDC1 (mediator of DNA damage checkpoint 1)
- TPX2 (TPX2 microtubule nucleation factor)
- SERPINB6 (serpin family B member 6)
- MKI67 (marker of proliferation Ki-67)
- BIRC6 (baculoviral IAP repeat containing 6)
- DPYD (dihydropyrimidine dehydrogenase)
- STRN3 (striatin 3)
- RABGAP1 (RAB GTPase activating protein 1)
- CNOT2 (CCR4-NOT transcription complex subunit 2)
- ASPM (assembly factor for spindle microtubules)
- HJURP (Holliday junction recognition protein)
- RNF216 (ring finger protein 216)
- MAP3K2 (mitogen-activated protein kinase kinase kinase 2)
- COA1 (cytochrome c oxidase assembly factor 1)
- GPR107 (G protein-coupled receptor 107)
- SEMA4B (semaphorin 4B)
- GPATCH8 (G-patch domain containing 8)
- BTG1 (BTG anti-proliferation factor 1)
- GARS1 (glycyl-tRNA synthetase 1)
- ATG7 (autophagy related 7)
- MAPKAP1 (MAPK associated protein 1)
- RFX7 (regulatory factor X7)
- TRPC4AP (transient receptor potential cation channel subfamily C member 4 associated protein)
- RTN3 (reticulon 3)
- ACBD3 (acyl-CoA binding domain containing 3)
- CDKAL1 (CDKAL1 threonylcarbamoyladenosine tRNA methylthiotransferase)
- KLF7 (KLF transcription factor 7)
- CGGBP1 (CGG triplet repeat binding protein 1)
- RPL31 (ribosomal protein L31)
- CCDC88A (coiled-coil and HOOK domain protein 88A)
- PRC1 (protein regulator of cytokinesis 1)
